# Riluzole hydrochloride_NCI-H2030

Organism: Homo sapiens
Source: Harmonizome dataset Tahoe Therapeutics Tahoe 100M Perturbation Atlas
Set type: drug perturbation
Association: gene-drug perturbation associations by differential expression of gene following drug perturbation
Measurement: gene expression by RNA-seq

Riluzole hydrochloride perturbation in NCI-H2030 cell line (Tahoe Therapeutics)

Increased expression (100):
MT2A GRAMD1B AKAP12 IGFBP3 ACTG1 DYNC1H1 MYH9 EEF2 FTH1 HLA-B CMIP PM20D1 ACTN1 RPL3 HNRNPA1 HSPA8 HLA-A SAMD4A PLEC FAM107B LOC112694756 LDHA SMOC1 HLA-C SRRM2
FLNA THSD4 TMSB10 PHLDB2 APP DOCK5 GPRC5A LAMC2 CALR ANGPTL4 HIVEP2 MCL1 PYGL MSN FLNB CFLAR TNIP1 UBASH3B NUMA1 STC1 HNRNPA2B1 DOCK4 STAT3 S100A6 SUPT6H
CAVIN1 ERRFI1 IL6 PFKP ANKRD11 SFTPA2 BCAR3 MAP4K4 BASP1 MACF1 TAF15 MT1X RPL37 HYOU1 NDRG1 CTSL JUN NONO PRRC2A TPM3 APLP2 BRD2 HLA-E AGAP1 SON
KRT18 PRKAR1A PRELID3B PLOD2 MPRIP SHANK2 AHNAK2 SPTBN1 KLC1 EXT1 TIMP1 TRIO EPAS1 CAP1 DST CEP250 ACIN1 FRMD6 KIRREL1 EEF1G KMT2D EGR1 PRDX1 SOD2 GALNT2

Decreased expression (100):
- GAPDH (glyceraldehyde-3-phosphate dehydrogenase)
- HSP90AA1 (heat shock protein 90 alpha family class A member 1)
- ROBO2 (roundabout guidance receptor 2)
- PABPC1 (poly(A) binding protein cytoplasmic 1)
- TFPI2 (tissue factor pathway inhibitor 2)
- MKLN1 (muskelin 1)
- VIM (vimentin)
- RTN4 (reticulon 4)
- WDR43 (WD repeat domain 43)
- PDE4D (phosphodiesterase 4D)
- ZNF292 (zinc finger protein 292)
- DENND4A (DENN domain containing 4A)
- USP3 (ubiquitin specific peptidase 3)
- AP2B1 (adaptor related protein complex 2 subunit beta 1)
- RBM39 (RNA binding motif protein 39)
- IGF2 (insulin like growth factor 2)
- ERO1A (endoplasmic reticulum oxidoreductase 1 alpha)
- PSMD14 (proteasome 26S subunit, non-ATPase 14)
- HSPA5 (heat shock protein family A (Hsp70) member 5)
- SRGN (serglycin)
- NOP58 (NOP58 ribonucleoprotein)
- KMT2E (lysine methyltransferase 2E (inactive))
- FTL (ferritin light chain)
- NQO1 (NAD(P)H quinone dehydrogenase 1)
- RBM25 (RNA binding motif protein 25)
- CYRIB (CYFIP related Rac1 interactor B)
- TOP2A (DNA topoisomerase II alpha)
- HMGA1 (high mobility group AT-hook 1)
- ANKRD28 (ankyrin repeat domain 28)
- ZNF207 (zinc finger protein 207)
- ECT2 (epithelial cell transforming 2)
- NAMPT (nicotinamide phosphoribosyltransferase)
- CHN1 (chimerin 1)
- ZFAND3 (zinc finger AN1-type containing 3)
- TMEM123 (transmembrane protein 123)
- MIS18BP1 (MIS18 binding protein 1)
- TFG (trafficking from ER to golgi regulator)
- ASH1L (ASH1 like histone lysine methyltransferase)
- KHDC4 (KH domain containing 4, pre-mRNA splicing factor)
- EIF3H (eukaryotic translation initiation factor 3 subunit H)
- CCNL1 (cyclin L1)
- BABAM2 (BRISC and BRCA1 A complex member 2)
- PTK2 (protein tyrosine kinase 2)
- YME1L1 (YME1 like 1 ATPase)
- PTMA (prothymosin alpha)
- MAP4K5 (mitogen-activated protein kinase kinase kinase kinase 5)
- RPS5 (ribosomal protein S5)
- USP34 (ubiquitin specific peptidase 34)
- ERBIN (erbb2 interacting protein)
- CYP1B1 (cytochrome P450 family 1 subfamily B member 1)
- SLC38A2 (solute carrier family 38 member 2)
- SEMA3A (semaphorin 3A)
- QKI (QKI, KH domain containing RNA binding)
- GNAS (GNAS complex locus)
- TRA2A (transformer 2 alpha homolog)
- RBPJ (recombination signal binding protein for immunoglobulin kappa J region)
- PAWR (pro-apoptotic WT1 regulator)
- LRPPRC (leucine rich pentatricopeptide repeat containing)
- FGB (fibrinogen beta chain)
- PARD3 (par-3 family cell polarity regulator)
- S100A10 (S100 calcium binding protein A10)
- NUCKS1 (nuclear casein kinase and cyclin dependent kinase substrate 1)
- AK1 (adenylate kinase 1)
- RPS23 (ribosomal protein S23)
- PPP2R2A (protein phosphatase 2 regulatory subunit Balpha)
- RAB1A (RAB1A, member RAS oncogene family)
- ARID4B (AT-rich interaction domain 4B)
- RPS15 (ribosomal protein S15)
- HSPD1 (heat shock protein family D (Hsp60) member 1)
- ATP5F1B (ATP synthase F1 subunit beta)
- TAF1D (TATA-box binding protein associated factor, RNA polymerase I subunit D)
- RPS2 (ribosomal protein S2)
- NEGR1 (neuronal growth regulator 1)
- EDIL3 (EGF like and discoidin domains 3)
- RNF145 (ring finger protein 145)
- NPM1 (nucleophosmin 1)
- VEZT (vezatin, adherens junctions transmembrane protein)
- OSBPL9 (oxysterol binding protein like 9)
- TBL1XR1 (TBL1X/Y related 1)
- SEMA3C (semaphorin 3C)
- RPL8 (ribosomal protein L8)
- EFNA5 (ephrin A5)
- HMGB1 (high mobility group box 1)
- MBNL1 (muscleblind like splicing regulator 1)
- PUM2 (pumilio RNA binding family member 2)
- RASAL2 (RAS protein activator like 2)
- KCNQ5 (potassium voltage-gated channel subfamily Q member 5)
- HIF1A (hypoxia inducible factor 1 subunit alpha)
- RICTOR (RPTOR independent companion of MTOR complex 2)
- PAPOLA (poly(A) polymerase alpha)
- SCD (stearoyl-CoA desaturase)
- COG5 (component of oligomeric golgi complex 5)
- RPS12 (ribosomal protein S12)
- ADAM9 (ADAM metallopeptidase domain 9)
- OLA1 (Obg like ATPase 1)
- ADGRG6 (adhesion G protein-coupled receptor G6)
- EHBP1 (EH domain binding protein 1)
- RPL23A (ribosomal protein L23a)
- ARID2 (AT-rich interaction domain 2)
- FBXO11 (F-box protein 11)
